Organism: Homo sapiens
Source: Harmonizome dataset PerturbAtlas Signatures of Differentially Expressed Genes for Gene Perturbations
Set type: gene perturbation
Association: gene-gene perturbation associations by differential expression of gene A following perturbation of gene B
Measurement: gene expression by RNA-seq

Increased expression (100):
FLRT2, ALPG, GRHL3, CDH1, MARCKS, C14orf132, RET, AGR2, TP53I11, SLC4A11, PPL, MAP2K6, PADI2, KCNK3, TMPRSS2, SPINT1, HTRA1, BMP5, SLC2A12, SLC6A6, ATP9A, SOX4, RFLNA, MUC16, NR5A2,
ABCA5, SEMA3A, TFCP2L1, ELF3, TOX3, INHBB, ZFAND5, TRIB1, NBL1, GDF15, RIMKLA, CDH3, PLXNA1, FAM20C, BCL2L11, WNT9A, KIFC3, ART5, COL3A1, ERMP1, RIPOR3, PCDH9, NID1, NR0B2, ADM,
SESTD1, PLEKHA1, BMP7, MGAT4A, THSD7A, PPP1R1B, TRIM2, SORBS1, KLF13, HMGB3, ZNF608, B4GALNT3, EPB41, PEDS1, GJB2, FOXA1, GNAI1, TNFAIP2, PTGS1, CABP7, MLXIP, SLC20A2, DEPTOR, CALM1, NTN1,
RASSF8, TFPI, PTK7, CLMN, NHSL3, PLAGL1, LGALS8, DACH1, COL12A1, IGDCC4, TSPAN13, JUP, ZIC2, CCDC85C, SEMA4D, SKIL, LAMB1, PRKAA2, FGD6, CD99L2, PARD6B, PDGFB, EPHA7, COL5A2, ZNF704

Decreased expression (100):
- NT5E (5'-nucleotidase ecto)
- CDKN1A (cyclin dependent kinase inhibitor 1A)
- ID1 (inhibitor of DNA binding 1)
- UBASH3B (ubiquitin associated and SH3 domain containing B)
- EPAS1 (endothelial PAS domain protein 1)
- CDCP1 (CUB domain containing protein 1)
- MT2A (metallothionein 2A)
- TGFBI (transforming growth factor beta induced)
- CD59 (CD59 molecule (CD59 blood group))
- ID2 (inhibitor of DNA binding 2)
- LTBP2 (latent transforming growth factor beta binding protein 2)
- TNFRSF1A (TNF receptor superfamily member 1A)
- CTSD (cathepsin D)
- RNF182 (ring finger protein 182)
- KRT19 (keratin 19)
- ASPH (aspartate beta-hydroxylase)
- GPAT3 (glycerol-3-phosphate acyltransferase 3)
- ARSK (arylsulfatase family member K)
- BIRC3 (baculoviral IAP repeat containing 3)
- MPP1 (MAGUK p55 scaffold protein 1)
- FZD7 (frizzled class receptor 7)
- CES1 (carboxylesterase 1)
- FOXF2 (forkhead box F2)
- SEMA4B (semaphorin 4B)
- ETS2 (ETS proto-oncogene 2, transcription factor)
- ITGA2 (integrin subunit alpha 2)
- RHOBTB3 (Rho related BTB domain containing 3)
- FOSL1 (FOS like 1, AP-1 transcription factor subunit)
- FBXO27 (F-box protein 27)
- AFAP1L1 (actin filament associated protein 1 like 1)
- PYGB (glycogen phosphorylase B)
- ACP7 (acid phosphatase 7, tartrate resistant (putative))
- ABLIM3 (actin binding LIM protein family member 3)
- SPARC (secreted protein acidic and cysteine rich)
- TIMP1 (TIMP metallopeptidase inhibitor 1)
- LARP6 (La ribonucleoprotein 6, translational regulator)
- UACA (uveal autoantigen with coiled-coil domains and ankyrin repeats)
- EHD2 (EH domain containing 2)
- MT1E (metallothionein 1E)
- ID3 (inhibitor of DNA binding 3)
- SH3KBP1 (SH3 domain containing kinase binding protein 1)
- PREX1 (phosphatidylinositol-3,4,5-trisphosphate dependent Rac exchange factor 1)
- CD70 (CD70 molecule)
- MLPH (melanophilin)
- FOXQ1 (forkhead box Q1)
- SAMD11 (sterile alpha motif domain containing 11)
- PLCE1 (phospholipase C epsilon 1)
- EPS8 (EGFR pathway substrate 8, signaling adaptor)
- BEGAIN (brain enriched guanylate kinase associated)
- LMNA (lamin A/C)
- SMOX (spermine oxidase)
- DRAP1 (DR1 associated protein 1)
- GPRC5A (G protein-coupled receptor class C group 5 member A)
- NAV1 (neuron navigator 1)
- EEF1A2 (eukaryotic translation elongation factor 1 alpha 2)
- KIAA1549L (KIAA1549 like)
- SFRP1 (secreted frizzled related protein 1)
- SHC1 (SHC adaptor protein 1)
- LONRF2 (LON peptidase N-terminal domain and ring finger 2)
- ARHGAP26 (Rho GTPase activating protein 26)
- TSPAN15 (tetraspanin 15)
- FGFRL1 (fibroblast growth factor receptor like 1)
- VIM (vimentin)
- ANTXR2 (ANTXR cell adhesion molecule 2)
- RAP1B (RAP1B, member of RAS oncogene family)
- ABCG2 (ATP binding cassette subfamily G member 2 (JR blood group))
- CCN5 (cellular communication network factor 5)
- ELOVL2 (ELOVL fatty acid elongase 2)
- PEAR1 (platelet endothelial aggregation receptor 1)
- P3H2 (prolyl 3-hydroxylase 2)
- CEL (carboxyl ester lipase)
- ANPEP (alanyl aminopeptidase, membrane)
- IRAK1 (interleukin 1 receptor associated kinase 1)
- HSPB1 (heat shock protein family B (small) member 1)
- LPIN1 (lipin 1)
- STMN3 (stathmin 3)
- ZNF365 (zinc finger protein 365)
- PTTG1IP (PTTG1 interacting protein)
- IFIT1 (interferon induced protein with tetratricopeptide repeats 1)
- GPRC5C (G protein-coupled receptor class C group 5 member C)
- WT1 (WT1 transcription factor)
- MYADM (myeloid associated differentiation marker)
- UPK1B (uroplakin 1B)
- CLTB (clathrin light chain B)
- EREG (epiregulin)
- PITPNC1 (phosphatidylinositol transfer protein cytoplasmic 1)
- GALE (UDP-galactose-4-epimerase)
- TMEM158 (transmembrane protein 158)
- B3GNT7 (UDP-GlcNAc:betaGal beta-1,3-N-acetylglucosaminyltransferase 7)
- CD55 (CD55 molecule (Cromer blood group))
- IRAK2 (interleukin 1 receptor associated kinase 2)
- DSTN (destrin, actin depolymerizing factor)
- TNFRSF11A (TNF receptor superfamily member 11a)
- BMP6 (bone morphogenetic protein 6)
- C11orf68 (chromosome 11 open reading frame 68)
- JCAD (junctional cadherin 5 associated)
- ANXA1 (annexin A1)
- SLC26A2 (solute carrier family 26 member 2)
- CSF1 (colony stimulating factor 1)
- CYB561 (cytochrome b561)

Gene set: Perturb_14607_KO_SMAD4_SRP255626
KO perturbation targeting SMAD4 in pancreatic cancer cell PANC-1 cell line (Study accession: SRP255626) (PerturbAtlas)
